Organism: Homo sapiens
Source: Enrichr library LINCS L1000 Chem Pert
Set type: genes differentially expressed after treatment with a drug or compound
Resource: https://clue.io/

Up-regulated or higher (231):
ACAT2, ACOT9, ACOX1, ACTL7A, ACVR2B, ADAM17, ADRA1A, AFF1, AHCYL2, AKAP13, AKAP9, AKR7A2, ALAD, ALDH3A1, ALMS1, ALPG, ANKRA2, ANKRD12, ANKRD26, AOX1, AP1S1, APBB2, APEH, APLNR, APLP1,
APMAP, APOE, APOOL, ARG2, ARID1A, ARID4B, ASPH, ASS1, ATG12, ATP13A1, ATP6V0A1, ATP6V0A2, ATP6V0E1, ATRX, ATXN2L, AURKA, AVP, BABAM2, BCAR3, BCL6, BEST2, BHMT2, BLTP1, BNC2, C1QA,
C1QB, C2CD3, CACNA1D, CANT1, CAPG, CASKIN2, CAST, CCDC144A, CCKBR, CCNA1, CCND2, CD58, CD81, CD8B, CDC14B, CDK13, CDO1, CFH, CLN3, CLOCK, CMPK1, COL18A1, COPS7B, COPS8, CPNE3,
CPOX, CSF2RA, CTAG2, CTSS, CYP11A1, CYP1A2, DCTN5, DCUN1D4, DDX27, DHX38, DKFZP434A062, DKK3, DLGAP2, DPF2, DPT, DST, DTNB, EI24, EIF3A, EN1, ENDOU, ENPP1, EP300, EPHA3, EPHX2,
EZR, FASTKD5, FBXO24, FERMT2, FKBP3, FOXJ2, FRMPD1, FRS2, GABRA6, GAL, GALNT3, GAR1, GHR, GJB3, GNA14, GNA15, GOLGA1, GOLGB1, GP9, GPD2, GUCY1B2, GYS1, H2AX, HAB1, HDGFL3,
HEMK1, HES1, HLA-DRA, HMGXB4, HNRNPL, HOXB8, HSPH1, HUNK, HUS1, IFT81, IGF1R, IGHM, IGSF3, IL16, IMPG1, INHBE, INO80B, INPP5B, IPO7, ITCH, ITGA8, ITGB3, ITGB4, ITGBL1, ITPK1,
KAT2B, KAZN, KCNA3, KCNF1, KCNH6, KCNQ2, KDM6A, KDR, KLHL26, LAMA1, LAMA3, LAP3, LDLRAP1, LEPR, LIMK2, MARS1, MELK, NACA, NFIB, NOX1, NPHP4, NPM1, NPY, NR2F6, NR4A2,
NRF1, NRSN2, NRTN, NRXN3, NUDT21, NUP160, OSBPL7, PAGR1, PIMREG, PLPBP, POGLUT2, PPBP, PPP1R3D, PPT1, PRAMEF11, PRDM13, PRNP, PROS1, PRPSAP2, PTGES, PTMA, RAB3GAP2, RASA1, REEP4, RELB,
RETREG2, RMC1, SHTN1, SIGLEC8, SPAG7, SPICE1, SPIDR, SYNRG, TAF4, TAF5, TCP10L3, TCP11L1, TDRD3, TEDC2, TGOLN2, THAP1, TLL2, TMEM97, TOR3A, TRIM2, UBR7, VAMP2, VCAM1, WASHC3, WSB1,
XK, ZNF813, ZNF821, ZNF83, ZNF862, ZNF91

Down-regulated or lower (206):
AASDHPPT, ABCA2, ABCB6, ABCF2, ACSBG1, ACSF2, ACTN4, ACTR2, ACTR5, ACVR1, ADAM18, ADCY2, ADCY3, ADM, AFM, AGK, AIMP2, AKAP13, ALMS1, ALX3, ANAPC5, ANXA11, AP1M2, AP3D1, ARAP2,
ARID1A, ARID5B, ARL3, ARL4D, ASAH1, ATP2A3, ATP2C1, ATP6V0E1, ATRX, AZIN1, BCLAF1, BCR, BGN, BHMT, BIN1, BLCAP, BOP1, BRD4, BRF2, BUB1B, C2, CADM4, CALD1, CALM1, CALML4,
CALML5, CALY, CAMK2G, CAND2, CAPZB, CASP3, CATSPERG, CAV1, CBX3, CCDC93, CCKAR, CCL17, CCL5, CCZ1, CD28, CD52, CD7, CDC42EP4, CEACAM5, CENPE, CEP135, CETN2, CHAT, CHD3, CHD7,
CHRNA4, CLCA1, CLEC4M, CLXN, CNOT7, COIL, COL11A1, COL8A1, CPS1, CPS1-IT1, CPSF1, CR2, CRYZ, CSPG5, CTBS, CTDP1, CTDSP1, CTNND1, CTTN, CUL9, CYFIP2, CYLD, CYP1A1, DAXX, DCAF8,
DCK, DDR1, DHRS2, DICER1, DKK3, DMAC2L, DNAH17, DNAH9, DNAJC4, DOCK6, DOK4, DPYD, DRAM1, DSP, DYNC2LI1, EFHD1, EIF3M, EIF4A1, EIF5B, ELK4, ENTPD1, EPHB1, EPRS1, ERBIN, ERVMER34-1,
EYA2, FASTKD2, FDFT1, FOXF1, FOXI1, FTSJ1, GAA, GAPDH, GET1, GHITM, GJA5, GLO1, GMIP, GNG11, GRK2, GRK3, GTF2H5, HAX1, HBB, HHEX, HHLA1, HLA-DMA, HMG20B, HRC, HROB,
HSD17B11, IL1A, JPT2, KCTD5, KDELR2, KNG1, LINC01565, LYRM1, LYSET, MNAT1, MTDH, MYL9, NOSIP, NUP133, OXA1L, OXCT1, PIGB, POLD4, POP4, PPAN, PPARG, PPWD1, PRB1, PRDX6, PSMC4,
PSMC6, PTGER4, PTGES, PTGS1, PTK2B, PTPN1, PUM2, PVRIG, PXN, RAC2, RBM12B, RFC2, RFX5, RMI1, SH3BP5, SHB, SIKE1, SIRT5, SLC25A46, SMAD3, SPTAN1, TANC2, TCERG1, TMCO1, TMED10,
TOP2A, TRMT5, UBE2J1, VPS72, ZNF10, ZNF395

Gene list: CPC003 HA1E 24H-scriptaid-10.0
